Down-regulated Genes In The Heart Of Dox Treated FRDAkd Mice At 16 Wk GSE98790
Mus musculus, Enrichr library HDSigDB Mouse 2021

Study: GSE98790
Set type: gene signatures collected for Huntington's disease research
Resource: https://www.hdinhd.org/

Genes (484):
Prox1, Arhgef19, Oxld1, Pgm5, Spsb1, Rhobtb2, Gab1, Meis1, Cavin4, Pank1, Camk2a, Suds3, Rapgef4, Fam131a, Perm1, Slc24a3, Smtn, Hdac5, Sesn1, Tsnax, Scube2, Mgrn1, Rnf123, Syngr1, Klf2,
Fn3k, Slc12a7, Sgca, Efnb3, Entpd4, Cidea, Rreb1, Lysmd4, Dnaja4, Egln3, Ablim2, Ivd, Flcn, Rap1gap2, Kank3, Myocd, Dennd3, Rorc, Rxrb, Prf1, Spr, Pxmp2, Naprt, Rapsn, Paip2b,
Rgcc, Rbpms, Atxn2, Pmm2, Dcxr, Ctnnal1, Ckm, Coq9, Amz2, Lrrc57, Eef1a2, Mcee, Trpc4ap, Egln1, Hrc, Spryd7, Dcun1d2, Gatb, Mtor, Lynx1, Zfpm1, Bag3, Dgcr6, Prrc2b, Meis2,
Rarb, Scn4b, Rhot2, Tst, Gaa, Pfkfb2, Stard10, Unc45b, Glo1, Slc25a19, Ank1, Agtrap, Cisd1, Phkg1, Snrk, Fndc5, P2ry1, Polrmt, Arhgap24, Apip, Nacc2, Dele1, Magix, Kiz, Plin4,
Ulk2, Nudt6, Idh3a, Fbxo31, LTO1, Tango2, Ano4, St3gal3, Pabpc4, Pick1, Tmc7, Mlxipl, Slc25a11, Kyat1, Pfkl, Ift81, Adcy6, Zmiz2, Reep5, Slc25a47, Gucd1, Snn, Tollip, Extl1, Kcnk3,
Zmynd11, Ate1, Bag6, Fsd2, Ethe1, Slc25a38, Zbtb17, Sirt2, Cox10, Ppm1k, Ppp3cc, Fmo1, Plekhb2, Dmac2, Foxn3, Mus81, Pccb, Akap7, Ptdss2, Depp1, Cib2, Fbxl22, Klhl24, Plekhf1, Dnajb2,
Cdk16, Med16, Abhd5, Gzmm, Pcnt, Dusp28, Tpcn1, Hdac11, Dcakd, Sh3gl2, Pcca, Sh3kbp1, Vldlr, Slc25a26, Reep6, Klf9, Tmprss13, Cdc14b, Akap6, Pygm, Mrm3, Amigo2, Dpysl4, Fbxo44, Sptb,
Lrrc20, Igsf1, Sh3rf2, Nprl3, Dgat2, Srrm2, Miga2, Camk2n1, Cyfip2, Etfb, Pdp2, Pparg, Slc22a5, Ttn, Srl, Eef2, Rcan2, St3gal5, Kcnip2, Tnni3k, Uqcc1, Ivns1abp, Tbc1d10c, Slc25a42, Wbp1l,
Fxn, Hjv, Ttll1, Podxl2, Cep112, Mnmip1, Fhod3, Rmdn3, Mavs, Nudt8, Abat, Ogdh, Lpin1, Fastk, Gnb3, Coro6, Ppp1r3c, Abcb8, Inppl1, Pex6, Cbr1, Slc41a3, Nomo1, Gstk1, Sspn,
Mrps25, Gpt2, Cycs, Art5, Whrn, Prxl2a, Tmem143, Oplah, Camk2b, Hhatl, Ubl7, Cdnf, Rmnd1, Sort1, Ccser2, Spast, Optn, Tnnt1, Rps6ka2, Mapk14, Ppp2r5d, Pik3ip1, Klhl21, Inpp5e, Ctf1,
Bckdha, Plin3, Acss1, Afmid, Ap5s1, Tufm, Prkab1, Rilpl1, Abcc8, Fahd2a, Ghr, Hdlbp, Fah, Rpl3l, Mrpl4, Asb2, Vegfb, Esrrb, Retsat, Tmem50b, Hdhd5, Cds1, Calcoco1, Sorbs1, Gtpbp2,
Ric8b, Fam234a, Acat2, Cacfd1, Acsl6, Lman2l, Ddrgk1, Cdkn1c, Akap1, Rab11fip3, Mybpc3, Rdm1, Txnrd2, Grhpr, Dpy30, Blcap, Nub1, Art4, C1qtnf12, Kcnv2, Paqr9, Tmem82, C1qtnf4, Asb13, Eml1,
Adprhl1, Inpp5a, Gja5, Flt1, Snai3, Acvr2b, Dct, Gpt, Gmpr, Mylk3, Rxrg, Cryba4, Herpud1, Cdk5rap1, Eif4a2, Ramp1, Pnpla2, Macrod1, Pcyt2, Gprasp1, Trafd1, Myzap, Flvcr2, Med25, Clcn3,
Hcn2, Mmab, P4ha1, Tmod4, Zfhx2, Tcf15, Klhl30, Cnst, Aqp7, Anapc16, Lmtk2, Dpp8, Mreg, Grb14, Dhdh, Acy3, Coq3, Vegfa, Mknk2, Polr2j, Smpd2, Asb10, Ak3, Zfyve21, Ehd1,
Tecr, Lgals6, Hemk1, Rbm38, Gcdh, Pigo, Usp46, Abcc9, Rsl24d1, Klhdc1, Nt5dc3, Tmem63b, Aldh4a1, Mrpl55, Pink1, Pacsin3, Ddo, Abhd8, Fitm2, Pdk2, Ube3b, Slc47a1, Dusp1, Mif4gd, Ndufs2,
Ubap2l, Coa5, Rtl6, Lamb3, Sh2b1, Nfix, Cog6, Selenbp1, Nhlrc1, Lims2, Pskh1, Wnk2, Bckdk, Crat, Prpf19, Abcc5, Fam76a, Fam220a, Rom1, Aldh5a1, Flad1, Fkbp4, Thrsp, Acads, Rnf5,
Slc17a7, Tef, Lrrc14b, Mcf2l, Mtfp1, Tmem205, Ubqln4, Timp4, Ube2b, Fitm1, Osbp2, Htra1, Lrrc39, Gfer, Adam19, Mov10l1, Mgll, Naa35, Sgk1, Rab3a, Zdhhc7, Ttc17, Cep85, Drc8, Esrra,
Foxred1, Mcrip2, Pla2g12a, Chpt1, Rcsd1, Rtn2, Aqp1, Tcea3, Nutf2, Sptbn1, Cdh13, Nrbp2, Repin1, Arhgef15, Gchfr, Ybx2, Akap8l, Slc4a3, Slc22a1, Lsmem1, Otop1, Kmt5a, Txlnb, Ccdc117, Slc25a12,
Mapre2, Vdac1, Camta2, Prodh, Atpaf2, Pitpnc1, Clptm1, Cd300lg, Stradb, Echdc2, Gna12, Acss2, Gpr22, Ipo13, Pfkm, Hspd1, H4c6, Retreg1, Lrrc10, Bcat2, Eno3, Pgap2, Fblim1, Ldhd, Ano10,
Entpd5, Nfil3, Tsc2, Acy1, Lamb2, Mkks, Irx2, Ttc3, Epas1
